Organism: Homo sapiens
Source: Harmonizome dataset Tahoe Therapeutics Tahoe 100M Perturbation Atlas
Set type: drug perturbation
Association: gene-drug perturbation associations by differential expression of gene following drug perturbation
Measurement: gene expression by RNA-seq

Increased expression (100):
COL6A3, B2M, ZC3HAV1, ELL2, ERO1A, LOXL2, TRIO, ARL6IP1, P4HA1, TGFBI, ERRFI1, SLC2A1, DSCAM, SPARC, COL6A2, MT2A, KMT2C, NDRG1, SRPK2, TRA2A, TOP2A, SLC16A1, VIM, AFF4, COL7A1,
COPA, HYCC1, LOX, ANKIB1, HELZ, KDM5B, RNF24, ITGA2, KMT2E, OGA, PIBF1, SETD5, RAB8B, ADM, COL5A1, TPM3, SEC24A, NAMPT, ITGA3, TXNIP, IQGAP1, ZNF292, SERPINE1, AKAP12, CD82,
SRP54, ANLN, ABCA1, SPAG9, GCC2, IGFBP7, DYRK1A, ANXA5, CADM1, S100A10, CLTC, TAGLN2, RNF145, COL4A1, YWHAG, TFG, SNX13, SPTBN1, XPO1, SDC4, COL4A2, HLA-B, TNIP1, PXMP2, COPB1,
SF3B1, ANXA1, SUCO, NPM1, KDM6A, CALR, WDFY3, MORC3, HSP90B1, SUPT6H, WAC, RLF, USP34, UBR5, PUM2, B4GALT5, MMAB, CUL3, SMAD3, GFPT2, SEMA3A, PFKFB4, ITGB1, BHLHE40, SKIC3

Decreased expression (100):
- GAPDH (glyceraldehyde-3-phosphate dehydrogenase)
- IGFBP3 (insulin like growth factor binding protein 3)
- PTMA (prothymosin alpha)
- FN1 (fibronectin 1)
- EXT1 (exostosin glycosyltransferase 1)
- HSP90AA1 (heat shock protein 90 alpha family class A member 1)
- PDE10A (phosphodiesterase 10A)
- RPS24 (ribosomal protein S24)
- PABPC1 (poly(A) binding protein cytoplasmic 1)
- TMSB10 (thymosin beta 10)
- ZFAND3 (zinc finger AN1-type containing 3)
- MORF4L2 (mortality factor 4 like 2)
- PDE4D (phosphodiesterase 4D)
- DST (dystonin)
- BRAF (B-Raf proto-oncogene, serine/threonine kinase)
- STC1 (stanniocalcin 1)
- NALF1 (NALCN channel auxiliary factor 1)
- JMJD1C (jumonji domain containing 1C)
- RPS19 (ribosomal protein S19)
- RAD51B (RAD51 paralog B)
- RPS8 (ribosomal protein S8)
- RPLP2 (ribosomal protein lateral stalk subunit P2)
- NFAT5 (nuclear factor of activated T cells 5)
- RPL5 (ribosomal protein L5)
- PRDX1 (peroxiredoxin 1)
- FOSL1 (FOS like 1, AP-1 transcription factor subunit)
- RPL28 (ribosomal protein L28)
- RPLP1 (ribosomal protein lateral stalk subunit P1)
- RNF216 (ring finger protein 216)
- RPL26 (ribosomal protein L26)
- GSE1 (Gse1 coiled-coil protein)
- BASP1 (brain abundant membrane attached signal protein 1)
- GPC6 (glypican 6)
- MT1X (metallothionein 1X)
- RPL12 (ribosomal protein L12)
- HSPA5 (heat shock protein family A (Hsp70) member 5)
- FER (FER tyrosine kinase)
- RRBP1 (ribosome binding protein 1)
- EEF2 (eukaryotic translation elongation factor 2)
- MAML2 (mastermind like transcriptional coactivator 2)
- TAB2 (TGF-beta activated kinase 1 (MAP3K7) binding protein 2)
- SLC38A1 (solute carrier family 38 member 1)
- KCNMA1 (potassium calcium-activated channel subfamily M alpha 1)
- ZSWIM6 (zinc finger SWIM-type containing 6)
- ZMYND8 (zinc finger MYND-type containing 8)
- HSPD1 (heat shock protein family D (Hsp60) member 1)
- ITFG1 (integrin alpha FG-GAP repeat containing 1)
- ASH1L (ASH1 like histone lysine methyltransferase)
- HSPA9 (heat shock protein family A (Hsp70) member 9)
- TAS2R14 (taste 2 receptor member 14)
- PRMT2 (protein arginine methyltransferase 2)
- TUBB (tubulin beta class I)
- S100A9 (S100 calcium binding protein A9)
- HNRNPL (heterogeneous nuclear ribonucleoprotein L)
- ABLIM3 (actin binding LIM protein family member 3)
- GBE1 (1,4-alpha-glucan branching enzyme 1)
- RPL37A (ribosomal protein L37a)
- GNAS (GNAS complex locus)
- FBXL7 (F-box and leucine rich repeat protein 7)
- PCNX4 (pecanex 4)
- ITGAV (integrin subunit alpha V)
- HMGB1 (high mobility group box 1)
- RPL13A (ribosomal protein L13a)
- NUBPL (NUBP iron-sulfur cluster assembly factor, mitochondrial)
- NF1 (neurofibromin 1)
- TTC3 (tetratricopeptide repeat domain 3)
- RACK1 (receptor for activated C kinase 1)
- RPS5 (ribosomal protein S5)
- ZBTB20 (zinc finger and BTB domain containing 20)
- NABP1 (nucleic acid binding protein 1)
- RPL35A (ribosomal protein L35a)
- RPL19 (ribosomal protein L19)
- VCL (vinculin)
- MBD5 (methyl-CpG binding domain protein 5)
- NIPBL (NIPBL cohesin loading factor)
- RFC3 (replication factor C subunit 3)
- FMNL2 (formin like 2)
- HMGA2 (high mobility group AT-hook 2)
- MPG (N-methylpurine DNA glycosylase)
- TPGS2 (tubulin polyglutamylase complex subunit 2)
- TBC1D32 (TBC1 domain family member 32)
- SON (SON DNA and RNA binding protein)
- NAP1L1 (nucleosome assembly protein 1 like 1)
- RPL38 (ribosomal protein L38)
- NFE2L2 (NFE2 like bZIP transcription factor 2)
- SDCCAG8 (SHH signaling and ciliogenesis regulator SDCCAG8)
- PRKCA (protein kinase C alpha)
- SMYD3 (SET and MYND domain containing 3)
- RPL7 (ribosomal protein L7)
- PSD3 (pleckstrin and Sec7 domain containing 3)
- TLK1 (tousled like kinase 1)
- HNRNPH1 (heterogeneous nuclear ribonucleoprotein H1)
- PHC2 (polyhomeotic homolog 2)
- BTBD9 (BTB domain containing 9)
- PARP4 (poly(ADP-ribose) polymerase family member 4)
- HERPUD1 (homocysteine inducible ER protein with ubiquitin like domain 1)
- COL1A1 (collagen type I alpha 1 chain)
- FTL (ferritin light chain)
- HDAC9 (histone deacetylase 9)
- PJA2 (praja ring finger ubiquitin ligase 2)

Gene list: Methylthiouracil_SW 1088
Methylthiouracil perturbation in SW 1088 cell line (Tahoe Therapeutics)
